# Erectile dysfunction associated with type 2 diabetes mellitus C1997651 rat GSE2457 sample 186

Organism: Rattus norvegicus
Source: Enrichr library Disease Perturbations from GEO
Set type: genes differentially expressed in disease samples or models against controls
Resource: http://www.ncbi.nlm.nih.gov/geo/

Up-regulated or higher (351):
Acaa2, Acadl, Acadm, Acta2, Actb, Actg1, Actg2, Ahnak, Alas2, Alcam, Aldh2, Angptl4, Ano6, Anxa1, Anxa11, Aplp2, Apobec2, Apoe, App, Atp1a1, Atp1a2, Atp1b1, B2m, Bhlha15, Btf3,
Btg1, C1qbp, C1s, Cat, Cav1, Ccng2, Ccni, Cd164, Cd36, Cd47, Cd63, Cd74, Cd9, Cd99, Cebpb, Cebpd, Cldn10, Cldn5, Clk1, Clstn1, Clu, Coq8a, Cox4i1, Cp, Cpt1b,
Cracr2b, Crat, Creld2, Crip2, Cs, Csap1, Csrp1, Ctdsp2, Ctnna1, Ctsb, Ctsd, Ctss, Cxcl1, Dazap2, Dbi, Dcn, Ddit4, Ddx17, Ddx3x, Decr1, Des, Dnajb9, Dsp, Dstn, Dusp5,
Ech1, Eef1a1, Eef1d, Eef1g, Eef2, Egr1, Eid1, Eif1, Eif3h, Eif4ebp2, Eif4h, Epcam, Ephx1, Errfi1, Esam, Ezr, F11r, Fabp3, Fam107a, Fau, Fbp2, Fhl1, Fhl3, Flcn, Flna,
Flot2, Fth1, Ftl1, Fxyd3, Fyco1, Gbe1, Gjb2, Glul, Gnas, Golph3, Gpi, Gpx3, Grn, Gsn, Gsta1, Gstm2, Gstp1, H19, Hadha, Hadhb, HBA1, Hbb-b1, Herpud1, Hexim1, Hnrnph1,
Hsp90ab1, Hsp90b1, Hspa8, Hspb1, Idh2, Ids, Ier3, Ifi27, Ifitm3, Ifngr1, Ifrd1, Igfbp3, Igfbp6, Igg-2a, Impdh2, Iqgap1, Irf2bp2, Irs2, Itgb4, Itm2b, Ivns1abp, Kdelr1, Kdelr2, Klf15, Klf4,
Klhl41, Krcc1, Krt15, Krt8, Lamp2, Lgals3, Lmo7, LOC100125365, Hbbl1, LOC100360491, LOC100361467, LOC100362049, LOC100363606, LOC100363838, LOC100912446, Depp1, LOC679475, Rpl37a-ps12, LOC683399, Tcim, LOC686380, Rps2-ps42, Lpl, Ltbp4, Lyz2,
Map3k1, Mcl1, Mgat4a, Mgst1, Mgst2, Mlycd, Mob1a, Mprip, mt-Co1, mt-Co2, mt-Cytb, mt-Nd2, mt-Nd3, Mt2, Myf6, Myh1, Myh11, Myh8, Myl12a, Myl12b, Myl3, Myl6, Mylk, Naca, Ndrg2,
Neb, Nedd4, Net1, Nfkbia, Nono, Nop53, Npm1, Nptn, Nr1d2, Nr4a1, Nr4a2, Oaz1, Oprpn, P2rx4, Nupr1, Papss1, Pcbp2, Pdcd4, Pde4dip, Pdk4, Per2, Perp, Pigr, Pim3, Pip,
Pja2, Plat, Plet1, Plxnb2, Ppia, Ppp1r10, Prss23, Psap, Psme1, Ptbp1, Ptges3, Ptma, Ptp4a1, Ptp4a3, Rack1, Rad21, Rbm3, Retreg1, Sdhaf1, RGD1564318, Rpl10, Rpl12, Rpl15, Rpl17, Rpl18a,
Rpl19, Rpl21, Rpl23, Rpl23a, Rpl24, Rpl26, Rpl27a, Rpl28, Rpl29, Rpl3, Rpl32, Rpl35, Rpl36a, Rpl37, Rpl4, Rpl41, Rpl5, Rpl7a, Rpl8, Rplp0, Rps13, Rps15a, Rps16, Rps17, Rps18,
Rps19, Rps2, Rps20, Rps21, Rps23, Rps28, Rps3, Rps4x, Rps5, Rps6, Rps7, Rps8, Rps9, Rpsa, Rsrc2, RT1-CE12, RT1-Da, RT1-S3, S100a11, Saraf, Sat1, Sbp, Scn7a, Sdcbp, Sdha,
Serinc3, Sf1, Slc12a2, Slc20a1, Slc25a3, Slc25a4, Slc25a5, Slc38a2, Slc3a2, Sln, Sox10, Sparcl1, Spint2, Stap2, Sult1a1, Sun2, Sypl1, Tacc2, Tagln, Tagln2, Tc2n, Tcap, Tceal9, Tf, Timp3,
Tm9sf2, Tob2, Tpm2, Tsc22d3, Txnip, Uba1, Uba52, Ubb, Ubc, Ubd, Ucp3, Uqcrc1, Vcam1, Smr3b, Vdac2, Vim, Xbp1, Ybx3, Ypel3, Ywhah, Ywhaz, Zfand5, Zfp36, Zfp36l1, Zmiz1,
Zyx

Down-regulated or lower (249):
Abi3bp Acat1 Ace Aco2 Actn3 Agl Akr1b1 Aldoa Ampd1 Ank1 Ankrd1 Ankrd23 Aqp5 Arpc1a Art1 Asb2 Asph Atl2 Atp1b2 Atp5f1d Atp5f1e Atp5mc1 Atp5mf Atp5mg Atp5mk
Atp5pb Atp5pd Atp5pf Atp6v1c1 Atp6v1d Bgn Bhlhe40 Bpnt2 Btg2 Ca3 Cacna1s Cacng1 Calm1 Ca12 Casq1 Ccdc80 Ccng1 Chchd1 Chchd2 Ckm Ckmt2 Cnbp Col14a1 Col15a1 Col1a1
Col1a2 Col3a1 Col5a2 Cops9 Coq10b Cox5b Cox6a2 Cox6c Cox7a2 Cox7b Cox7c Cox8b Coxfa4 Crispld2 Csde1 Csrp3 Ctsk Cyb561 Cycs Dab2 Dbndd2 DDIT4L2 Dhrs7c Dnajc15 Dnajc3
Dph3 Eno3 Fbn1 Fkbp3 Fn1 Fundc2 G0s2 Gapdh Gpcpd1 Gpd1 Gpx1 Gpx4 Grem1 HIST2H2AA3 H3f3b Hes1 Hibadh Higd1a Hint1 Hmgn1 Hras Hspb6 Hspb7 Htra1 Idh3g
Il6 Jph2 Junb Kcne1 Kcnj11 Klf10 Laptm4a Ldha Lgals1 Lman2 Eef1a1l2 Mup4l1 Ltap1 Ndufs6 Lox Macrod1 Mapk6 Matn2 Mef2c Mia Micos10 Morf4l2 Mpc1 Mrfap1 Mrpl54
Msrb1 Mustn1 Mybpc1 Mybpc2 Mybph Myl11 Ndufa1 Ndufa11 Ndufa12 Ndufa2 Ndufa3 Ndufa6 Ndufa7 Ndufab1 Ndufb1 Ndufb2 Ndufb3 Ndufb4 Ndufb5 Ndufb9 Ndufc1 Ndufs5 Ndufs7 Ndufv2 Nek7
Nexn Nomo1 Nr4a3 Nrap Nucb2 Obp2b Obp3 Odc1 Ostc P4hb Pabpc4 Park7 Pcolce Pdia6 Pfkfb3 Pgam2 Pigp Pkia Pla2g2a Pmepa1 Pomp Postn Ppp1cb Ppp1r3c Ppp2r5a
Prnp Psmb1 Psmb7 Pvalb Pygm Qsox1 Elapor1 C18h18orf32 Rnase4 Rnf7 Rpl3l Rpn1 Rps14 Rps29 Rtn4 S100a10 S100a4 S100a6 S100b Sar1b Scd Schip1 Sdhb Sec11c Sec61g
Selenok Selenow Sem1 Serpine2 Serpinf1 Sgk1 Sh3bgr Skil Skp1 Slc16a3 Slc2a4 Slc37a4 Slc4a1ap Slc7a5 Smco4 Sod1 Sparc Spcs3 Spon2 Srebf1 Srpra Ssr4 Tecr Tfrc Thbs4
Timm23 Timm8b Timp1 Tmod4 Tmsb4x Tnmd Tnnc2 Tnni2 Tnnt3 Tnxb Tp53inp2 Tpi1 Tpm1 Trim54 Tuba4a Ubac1 Ufc1 Uqcr10 Uqcr11 Uqcrb Uqcrh Uqcrq Wfdc18 Yjefn3

Study: GSE2457
